# Stella Excessive Novo Oogenesis GSE78149 5

Organism: Mus musculus
Source: Enrichr library RNAseq Automatic GEO Signatures Mouse
Set type: genes differentially expressed between conditions of a GEO RNA-seq study

Up-regulated or higher (250):
HIST1H2AP, Hba-a2, Scd1, Utp14b, Dppa3, Cwc22rt7, Gm11544, Stac2, Gm16478, Igkv6-14, Rpl3l, Slc27a5, Spopfm2, Gm8032, GM15662, Cst7, Dusp23, Atf2, Gm11546, Zfp572, Wapl, Gm4971, Pramel30, Speer1m, Krit1,
Btbd18, Gm13360, Rab39a, Gm12621, Tex101, Gm16345, Tdpoz5, Bcl2l14, Ccnjl, Spopfm1, Eif1ad3, Cwc22rt4, Nxf7, Creb5, Gm12622, Pramel3d, Mt2, Icam1, Eif1ad13, Gm12620, Zfp54, mt-Cytb, Tmem72, Dhx33, Grip2,
Gm5542, Msantd5f9, Eif1ad10, Guca1a, Eif1ad17, AA623943, Msantd5f2, Eif1ad16, Spz1, Nme2, GM10720, Rbm8a2, Zfp353-ps, AC165294.3, Pramel3b, Gm4850, Adcy2, Slc19a3, Tnfaip8l2, Ifi35, Cks2, Gm12624, Kpna2rt, Gm11517, Zfy1,
Gm5435, Smim11, Klhl11, Cwc22rt6, Obox3, GM17420, Gm15455, Gm7957, Cd74, Gm12626, mt-Nd4l, Cdc5lrt10, Slc22a20, Timd2, 4930579F01Rik, Gm4204, Gm21542, Eif2s3y, Eif1ad7, Wdr64, Gm11843, GM10721, Zbtb20, GM10718, Capsl,
Rbpj-ps3, Alyreffm15, Zfp30, Hexb, RP24-147O12.1, Gm5335, Gm13394, Prkcq, Usp17lb, Zfp677, Gm4810, Trim43a, Gm12614, Gm9131, Usp9y, Mtrnr2l7, Omt2b, Mfap5, Lrtm3, Gm12619, AF067063, A430060F13Rik, Rpl9-ps2, Ctsc, GM21293,
Rps18-ps6, Eif1ad8, AC133103.5, Ctla2b, Msantd5f7, Gm8701, Gpr161, Nefl, RP23-402O17.1, Obox6, Obox3-ps5, Prame62, Mageb6-ps, Cwc22rt2, Pramel3e, Alyreffm17, Gm12895, Gm5117, Pramel3c, Gm13034, Creb3l3, Rtraf-ps, Tdpoz8, Dusp26, Gm16367,
Gm4799, Zfp352, Pramel19, Gm13498, Ficd, Gm28645, AA543401, Gm44922, Zfp599, B020004C17Rik, Alyreffm16, Gm28438, Zfy2, Parp10, Grik4, Hmgn5, Gm43655, Hesx1, mt-Nd2, Crxos, Speer1f, Mad2l1bp, Pramel18, Eva1a, Tdpoz9,
Gm12183, Cwc22rt5, Gm5543, Gm5590, Pygm, Gm21037, Gm9, Rfpl4b, Ajap1, Gm5612, Pgk2, Mt1, Map7d3, Tdpoz7, Fthl17b, Fcgr3, Pramel7, Amhr2, GM21731, Hba-a1, Suz12, Kdm3a, Gm12896, Chka, Gm1527,
Eif1ad5, Tdpoz3, Cyp2c23, Gm6189, Gm42714, Prps1, Cux2, Trim43b, Elovl6, Slc25a20, AC140365.1, Tnfrsf13b, Omt2a, A630001G21Rik, 1700013H16Rik, Vmn2r2, Agmat, Gm10230, Cdc5lrt7, Psg16, Rinl, Ubtfl1, Obox8, Gm9531, Tdpoz9-ps1,
Gm12613, Pabpn1, Pramel17, Gm12616, Calcoco2, Tsx, Gm12617, GM21915, Zfp280c, Gm8723, Pramel3a, Gm6882, Spdye4b, Tdpoz1, Rpl3-ps1, Gm44487, Gm5852, Cwc22rt1, Fthl17d, mt-Atp8, Gm9113, Tcstv5a, Plaat3, Gm13040, Gm12627

Down-regulated or lower (250):
1700012A03Rik, 1700067K01Rik, 4930562C15Rik, Aarsd1, Abcf3, Acp1, Adrm1, Akr1a1, Akr7a5, Alkbh7, Arl2, Arpc1b, Astl, Atp2c2, Atp5f1e, Atp5mf, Atp5pd, Atp5po, Aurkaip1, AW822252, Bloc1s1, Camsap3, Ccno, Cd164l2, Cenpm,
Chchd6, Cimip1, Cirbp, Cisd1, Ckb, Commd1, Cope, Cops3, Cops5, Cops6, Cox16, Cox4i1, Cox7a2l, Cox7c, Cpeb1, Cpsf4l, Cryl1, Cst3, Cyb561d2, Ddx25, Dipk1b, Dmac1, Dmap1, Dnmt1, Dppa5a,
Drap1, Dusp12, Edc4, Eif3k, Elobl, Elp6, Ergic3, Erhrt-ps, Exosc4, Fbxw15, Fbxw24, Fbxw26, Ftdc1, Ftdc2, Fzr1, Gadd45gip1, Gdf9, Gdpd1, Gins2, Gja4, Glrx5, Gm10039, Gm10146, Gm10288, Gm10359,
Gm10476, Gm10705, Gm12168, Gm12671, Gm12918, Gm13167, Gm14388, Gm15427, Gm15452, Gm15500, Gm15542, Gm1866, Gm21244, Gm2810, Gm4374, Gm4459, Gm5776, Gm6264, Gm6863, Gm8741, Gm8797, Gm9791, Gstt2, Gtf2a1l, Gtsf1,
H1f8, H2ac19, H2bc4, Hes6, Hint1, Hsd17b8, Hsph1, Jkamp, Kat8, Kdg4, Kdm5d, Khdc3, Lamp1, Lancl1, Ldhb, Limd2, Lpcat1, Lsm3, Mapk1ip1, Marco, Mcoln1, Med17, Miox, Mlx, Mob2,
Mocos, Mos, Mrgbp, Mrpl14, Mrpl35, Mrpl55, Mrpl58, Mrps18a, Mrps22, Mrps35, Mterf4, Mtmr14, Myo5b, Ndufa8, Ndufa9, Ndufaf3, Ndufb11, Ndufb4, Ndufb4c, Ndufb7, Ndufb8, Ndufc2, Ndufs3, Ndufs5, Ndufs7, Ninj2,
Nkd1, Nlrp14, Nlrp5, Noc4l, Noto, Npm2, Nsf, Nudt9, Oas1c, Oas1e, Oas1h, Ooep, Or1ab2, Otub1, Padi6, Pam16l, Park7, Patl2, Pdcd5, Pdcd7, Pdlim7, Pdzk1, Pfdn1, Pfn1, Pja1,
Plat, Polr1has, Pop5, Prom1, Psma7, Psmb3, Psmb4, Psmb6, Rbx1-ps, Rex1bd, Rnaset2b, Rnf8, RP23-62O7.9, Rpa1, Rpl10-ps1, Rpl17-ps10, Rpl36-ps12, Rpl36a-ps2, Rpl37rt, Rps13-ps2, Rps6-ps4, Rsph3b, Sack1f, Saysd1, Sdhb,
Sdhd, Sec11c, Serpine2, Setd4, Sgf29, Sil1, Sipa1, Smarce1-ps1, Smim1, Spc24, Srrd, Stoml2, Stx18, Surf1, Tdrd1, Tdrd5, Tex264, Thap7, Timm13, Timm9, Tlcd2, Tle6, Tmem14c, Tmem245, Tmem50a,
Tpra1, Tsga10ip, Tspan3, Ttc4, Ttc5, Tuba1b, Tuba1c, Tuba4a, Tubb4b, Tubb6, Txnip, Ubb-ps, Uchl1, Uqcrc2, Uqcrq, Use1, Zar1, Zfand2b, Zfp473, Zkscan3, Znrd2, Zp1, Zp2, Zp3

Study: GSE78149
